Gene list: Ribosomal Subunit Gene Module From Cerebral Cortex PMID18849986
Species: Mus musculus
Database: Enrichr library HDSigDB Mouse 2021
Study: PMID:18849986
Set type: gene signatures collected for Huntington's disease research
Resource: https://www.hdinhd.org/

Genes (24):
Fau, Rpl18a, Rpl27a, Rpl28, Rpl34, Rpl35rt, Rpl36a, Rpl36al, Rpl37rt, Rplp1rt, Rplp2-ps1, Rps11, Rps16, Rps17, Rps19, Rps20, Rps21, Rps24, Rps27, Rps28, Rps29, Rps5, Snord35b, Snrk
